Gene list: 3hr theophylline
Species: Rattus norvegicus
Database: Enrichr library TG GATES 2020
Set type: genes differentially expressed in rat or human cells and tissues after a compound
Resource: https://toxico.nibiohn.go.jp/english/

Genes (657):
Abcc8, Abhd13, Abhd5, Abracl, Acer2, Ackr4, Acmsd, Actn1, Acyp1, Adam17, Adamts1, Adamts7, Adap2, Add3, Adnp, Aff4, Agl, Ahctf1, Ajuba, Akap8l, Alas1, Aldh1a3, Aldoa, ALDR5, Alkbh2,
Alox15, Alpl, AMD2, Amot, Amotl2, Anapc2, Ankrd33b, Anks4b, Aopep, Apbb1ip, Aqp8, Arfip2, Por, Arhgap24, Arhgef19, Arid1a, Arid5a, Arl11, Arl4a, Arl8b, Arrdc3, Arrdc4, Arsb, Asl, Tat, Atf7ip,
Atosa, Atp1b1, Atxn7l1, Azin1, B4galnt1, Bag4, Baiap2l1, Bcar3, Bcl2l11, Bcl3, Bcl9l, Bmf, Bmp4, Bnip3, Btg1, Btg2, C11h21orf91, C1h11orf24, C5h1orf210, C5h8orf34, C5l1, Calcrl, Caprin2, Carhsp1, Cav2,
Cc2d2a, Ccdc6, Ccdc66, Ccdc86, Ccn2, Ccnd1, Ccng2, Ccnyl1, Cd83, Cdc23, Cdk2ap2, Cdkn1a, Cebpb, Cebpd, Cebpz, Cep70, Cgn, Chac2, Chd1, Chd1l, Chd7, Chlsn, Chmp1b, Cidec, Cinp,
Cipc, Cited2, Cklf, Cks1b, Cks2, Cldn25, Clec4a2, Clec4a3, Cnn3, Coq10b, Cotl1, Cpt1a, Crem, Crot, Crybg2, Cryl1, Csnk1d, Ctdsp2, Ctdspl, Ctr9, Ctsl, Cxcl1, Cxcl10, Cxcl12, Cyp17a1,
Dapk2, Dcaf13, Dclre1b, Ddi2, Ddx21, Depdc7, Dhdds, Dipk1c, Dipk2a, Dixdc1, Dlg3, Dnaaf9, Dnajb9, Dnajc12, Dram1, Dtx4, Edc3, Edem1, Eepd1, Egr1, Ehbp1, Eif1a, Eif2b3, Elapor1, Ell2,
Elovl6, Eml4, Enc1, Eola1, Etnk1, Eva1a, Evi2b, Exoc8, Exph5, Extl1, Fahd1, Fam20c, Fam222a, Fap, Fat1, Fbxo5, Fdft1, Fgfr3, Fkbp5, Flrt3, Fmo1, Fmo3, Fmo5, Fnip1, Fosl2,
Foxa3, Foxh1, Foxo1, Foxo3, Foxp1, Frmd4b, Frmd6, Fubp1, Fzr1, G0s2, G3bp1, Gabpb1, Gadd45a, Gadd45b, Gadd45g, Gar1, Gask1b, Gbp2, Gclm, Gipc3, GM28035, Gmnn, Gne, Gnl3, Golim4,
Got1, Gpam, Gpatch4, Gpcpd1, Gpr146, Gpsm2, Gramd4, Grem2, Gtpbp4, Gucd1, Gucy1b1, Gucy1b2, H2AW, Hdhd3, Heatr1, Hectd2, Herc3, Herpud1, Hes1, Hes6, Hhex, Higd1a, Hip1, Hipk3, Hmgcs1,
Hnrnpd, Hnrnpdl, Hpgds, Hps4, Hrk, Hsd17b2, Hsf2, Htatip2, Hyal2, Hycc2, Hykk, Id1, Id4, Ier2, Ifgga2l1, Ifrd1, Igf2bp3, Igfals, Igfbp1, Igll2, Igsf10, Igtp, Il1r1, Il1rn, Il4r,
Il6r, Inhba, Inpp5f, Insig1, Ints6l, Ip6k2, Iqub, Irf2bp2, Irf6, Irs2, Irs3, Irx1, Itpr1, Itsn1, Ivns1abp, Junb, Jup, Kank1, Kank2, Kcnh1, Kcns3, Kctd2, Kdm5b, Kdsr, Khnyn,
Kif21a, Kif22, Klf10, Klf11, Klf13, Klf2, Klf4, Klf6, Klf9, Klhl2, Kmt2e, Kng2, Lamc1, Ldaf1, Ldhb, Lgalsl, Lima1, Lims2, Lin7a, Lmcd1, Lmnb1, Lmo7, LOC100910558, LOC100912041, LOC100912151,
LOC100912167, LOC102546432, LOC102546784, LOC102546992, LOC102550246, LOC102554796, LOC102555644, Lpar6, Lpin1, Lrat, Lrig1, Lrp3, Lrrc28, Ltbp4, Lurap1l, Lysmd4, Lyst, Mab21l3, Maff, Mafk, Manba, Map2k6, Map3k4, Map3k8, Mapkapk2,
Mbnl2, Mbnl3, Mcl1, Mcm10, Meis1, Meis2, Mest, Mex3b, MFSD14A, Mfsd2a, Mical2, Mical3, Mid1ip1, MINUTE, Mmgt2, Mmp15, MOBQ4, Mpdz, Mplkip, Mrps31, Msmo1, E2f2, Mt2, Mtfmt, Mtmr7,
Mtss1, Mturn, Myo1b, Mysm1, Nacc2, Nampt, Nat8f4, Ndufaf4, Nectin1, Nedd9, Nfe2l2, Nfil3, Nfkbiz, Nfyb, Nifk, Nnmt, Nol8, Nolc1, Nop58, Nos3, Nr1i2, Nr2f2, Nrep, Nudt4, Nupr1,
Oaf, Onecut2, Os9, Osgin1, Otub2, P2ry1, Pak1ip1, Pald1, Palm2akap2, Palmd, Paox, Paqr7, Paxbp1, Paxip1, Pcdh20, Pced1b, Pcsk6, Pcsk9, Pdcd4, Pde4dip, Pdk4, Pdzrn3, Per1, Pfkfb1, Pfkfb3,
Pgcka1, Pgpep1, Phf21a, Phf6, Phlda3, Phldb2, Pik3ap1, Pim3, Pkdcc, Pla1a, Pla2g12a, Pla2g4a, Plcxd2, Plekhg3, Plxna2, Poglut3, Pola2, Polg2, Polr1f, Ppan, Ppara, Ppargc1a, Ppargc1b, Ppat, Ppcs,
Ppfibp2, Ppm1k, Ppp1r14a, Ppp1r2, Ppp1r3b, Ppp2r2d, Pprc1, Pptc7, Prdm10, Prim2, Prkag2, Prkch, Proser2, Pth1r, Ptpdc1, Ptpn1, Ptpn2, Ptpn3, Pus3, Pvr, Pxylp1, R3hdm2, Rab11fip5, Rab30, Rab33b,
Rab40b, Rad17, Rapgef4, Rapgef5, Rassf4, Rb1, RBM12B1, Rbm14, Rbm18, Rbm47, Rbm48, Rcbtb1, Rcbtb2, Rchy1, Rdx, Rell1, Rem1, Resf1, Retreg1, Rffl, RGD1559600, Rgs16, Rhob, Rhpn2, Rin2,
Riox1, Ripk4, Rnd3, Rnf138, Rnf144a, Rnf19a, Rnf39, Rnf8, Rpf2, Rprm, Rrp12, Rsrp1, Rtn4ip1, Rtn4rl1, Rtp3, S1pr1, S1pr2, Sash1, Sdc4, Sds, Senp7, Sephs2, Serpina3n, Serpinb9, Sesn2,
Sfxn5, Sgf29, Sgms1, Sgpl1, Sgsm2, Sh3pxd2b, Shld2, Sidt1, Siglecf, Slc10a2, Slc12a7, Slc16a10, Slc16a6, Slc1a4, Slc20a1, Slc25a15, Slc25a25, Slc25a29, Slc25a32, Slc2a1, Slc34a2, Slc38a2, Slc38a3, Slc39a14, Slc41a1,
Slc41a3, Slc46a3, Slc6a6, Slc7a1, Slc7a2, Slfn5, Smarca2, Snrnp48, Socs3, Sowahc, Sox17, Sox4, Sox6, Spart, Spic, Spice1, Spon2, Sppl3, Spring1, Spsb1, Spsb4, Srsf4, Srxn1, St3gal1, St3gal6,
Stambpl1, Stat3, Stom, Stx2, Stxbp6, Svil, Syncrip, Sys1, Taf4b, Tbc1d15, Tbc1d31, Tbcel, Tceal1, Tcf7l2, Tdo2, Tent2, Tent4a, Tent5a, Tet3, Tgfb3, Thbd, Thoc5, Tjp1, Tjp2, Tle1,
Tmcc3, Tmem150c, Tmem204, Tmem38b, Tmem39b, Tmpo, Tmprss2, Tnfaip2, Tnfaip8, Tnfaip8l1, Tnfrsf12a, Tnk2, Tnrc6a, Tom1l1, Tom1l2, Tomm20, Tomt, Topbp1, Tp53inp1, Tpm4, Tppp, Traf3ip2, Trib1, Trib3, Trim26,
Trim36, Trim47, Trim5, Trmt10c, Trmt6, Trmt61a, Tsc22d1, Tsr1, Ttc23, Ttc7b, Ttpal, U2af1, Ubash3a, Ube2d1, Ube2g2, Ube2h, Urb1, Usp36, Utp25, Vgll4, Vmp1, Vsig10, Wasl, Wdr12, Wdr3,
Wdr43, Whamm, Wsb1, Xiap, Zbtb35, Zbtb38, Zbtb4, Zcchc24, Zeb2, Zfand2a, Zfhx3, Zfp189, Zfp354a, Zfp385b, Zfp467, Zfp592, Zfp612, Zfp622, Zfp639, Zfp655, Zfp68, Zfp710, ZFP750, Zfp846, Zfp958l1,
Zkscan1, Zmym4, Zmynd8, ZNF436, Znrf1, Znrf2
